Organism: Mus musculus
Source: Enrichr library SysMyo Muscle Gene Sets
Set type: genes differentially expressed in disease samples or models against controls
Resource: http://sys-myo.rhcloud.com/

Up-regulated or higher (33):
A930005H10Rik Alad Amacr Ca8 Cd24a Cers6 Dctd Dstn Epb41l4a Fbxl17 Gstt2 Hddc3 Isyna1 L3hypdh Limd1 Mettl8 Mical1 Msh6 Myef2 Ociad2 Pdgfc Cap1 Pygl Rassf5 Rec8
Scaf8 Tgds Tmem68 Tspyl5 Xist Xtbd1 Zfp711 Zmym2

Set: MGS1133 Murine E17 HDAC2 KO v WT GSE6770
Study: GSE6770
